# LJP008 MCF7 24H-methylstat-10

Organism: Homo sapiens
Source: Enrichr library LINCS L1000 Chem Pert
Set type: genes differentially expressed after treatment with a drug or compound
Resource: https://clue.io/

Up-regulated or higher (123):
ACBD3, ACSL1, ADM, AKR1B10, AKR1C1, AKR1C2, AKR1C3, ALDH3A1, AMDHD2, AREG, ARHGEF2, ASNS, BEX1, CD163, CDKN1A, CELF2, CERS6, CFD, CHI3L1, CHI3L2, CIRBP, COL11A1, COLEC12, COMP, CTSL,
CYP1A1, CYP1B1, DCLK1, DDIT3, DDIT4, EFHD1, EIF4EBP1, EPHX1, F13A1, FN1, FOXO3, FTH1, G0S2, GAB2, GABBR2, GDF15, GLUL, GPRC5A, GPX3, GREM1, GSN, GSTM3, HILPDA, HLA-DQA1, HMGCS1,
HMOX1, IFRD1, IGFBP5, IGKC, IL6, ISG20, KLF4, LAMP5, LBP, LCN2, LTF, MMP7, MT1X, MTHFD2, MYC, MYO10, NAMPT, NEBL, NFIL3, NIBAN1, NQO1, NRIP1, NTRK2, NUPR1, PALLD,
PCK2, PDZK1IP1, PHGDH, PLIN2, PLPP3, PROM1, PSAT1, QPRT, RAB29, RAP1GAP, RBKS, RIT1, RNASE1, RNF114, RRAGD, S100A7, S100A9, SARS1, SCD, SCRG1, SEC63, SGCE, SLC2A1, SLC3A2, SLC7A1,
SLC7A11, SLC7A5, SLC7A7, SOX9, SQSTM1, STC2, SYNGR3, TCF4, TKT, TNPO1, TNS1, TPP1, TRIM16, TSC22D3, TSKU, TXNRD1, UCHL1, VAT1, WIPI1, WNK1, XIST, ZMYM2, ZNF91

Down-regulated or lower (82):
ACYP1, ADI1, ADIRF, AGTR1, ALDH1A3, AP2S1, ARHGDIA, ARHGDIB, BAG3, BCHE, BDH1, BIRC5, C4BPA, CADPS2, CALR, CAST, CAV1, CCNA2, CDK1, CLEC11A, CMAHP, COX17, CYP2A6, CYP3A5, DCK,
DDX3Y, DHRS2, ESR1, GBP1, GINS2, GRAMD1C, GRWD1, H2AX, IGF1, IGFBP2, KHDRBS3, KRT15, LGALS3BP, LIG1, LSM5, MBOAT7, NAT1, NELL2, NME1, NR2F1, NR2F2, NT5DC2, PCMT1, PCNA, PDLIM1,
PKIA, PLAT, PLK1, PLS1, POLE2, PRKCH, PXMP2, RAD51C, RARRES2, RELN, RPL37A, RPS4Y1, SELENOW, SERPINA1, SFTPA2, SHC1, SIVA1, SKP1, SNRNP25, SNRPE, STMN1, TAGLN2, TFPI2, TMEM14A, TNFSF10,
TNNT1, TSPAN4, TUBB, TUSC3, YWHAE, ZDHHC6, ZNF432
